# CB-47-SB29_10uM

Organism: Homo sapiens
Source: Harmonizome dataset NIBR DRUG-seq U2OS MoA Box Gene Expression Profiles
Set type: drug perturbation
Association: gene-drug perturbation associations by differential expression of gene following drug perturbation
Measurement: gene expression by RNA-seq

Dose=10uM, Opc-21268, Vasopressin (AVP) V1a Antagonists targeting AVPR1A (Novartis, 114904)

Increased expression (48):
- KISS1 (KiSS-1 metastasis suppressor)
- ATP6V0B (ATPase H+ transporting V0 subunit b)
- RPL18A (ribosomal protein L18a)
- TGM2 (transglutaminase 2)
- MYL2 (myosin light chain 2)
- RPL28 (ribosomal protein L28)
- HMGA1 (high mobility group AT-hook 1)
- KRT18 (keratin 18)
- MFSD2B (MFSD2 lysolipid transporter B, sphingolipid)
- FAU (FAU ubiquitin like and ribosomal protein S30 fusion)
- ID3 (inhibitor of DNA binding 3)
- CRYAB (crystallin alpha B)
- ALPL (alkaline phosphatase, biomineralization associated)
- IFITM3 (interferon induced transmembrane protein 3)
- RPL37A (ribosomal protein L37a)
- NDUFA11 (NADH:ubiquinone oxidoreductase subunit A11)
- SH3BP4 (SH3 domain binding protein 4)
- HDAC5 (histone deacetylase 5)
- RPL35 (ribosomal protein L35)
- SAA2 (serum amyloid A2)
- RPS5 (ribosomal protein S5)
- GUK1 (guanylate kinase 1)
- PPDPF (pancreatic progenitor cell differentiation and proliferation factor)
- RPS9 (ribosomal protein S9)
- ARPC1B (actin related protein 2/3 complex subunit 1B)
- GBP5 (guanylate binding protein 5)
- TMEM147 (transmembrane protein 147)
- TIMP1 (TIMP metallopeptidase inhibitor 1)
- NNMT (nicotinamide N-methyltransferase)
- RPS15 (ribosomal protein S15)
- RPSA (ribosomal protein SA)
- RPS18 (ribosomal protein S18)
- PTP4A3 (protein tyrosine phosphatase 4A3)
- SYTL3 (synaptotagmin like 3)
- RPS16 (ribosomal protein S16)
- RPL13A (ribosomal protein L13a)
- ITGB5 (integrin subunit beta 5)
- MVP (major vault protein)
- RPL15 (ribosomal protein L15)
- MFGE8 (milk fat globule EGF and factor V/VIII domain containing)
- ITPA (inosine triphosphatase)
- AKR1B1 (aldo-keto reductase family 1 member B)
- GALE (UDP-galactose-4-epimerase)
- LSM7 (LSM7 homolog, U6 small nuclear RNA and mRNA degradation associated)
- MT2A (metallothionein 2A)
- SSR4 (signal sequence receptor subunit 4)
- TMEM160 (transmembrane protein 160)
- PHC2 (polyhomeotic homolog 2)

Decreased expression (18):
- S100A10 (S100 calcium binding protein A10)
- FEN1 (flap structure-specific endonuclease 1)
- POTEF (POTE ankyrin domain family member F)
- ELAVL1 (ELAV like RNA binding protein 1)
- TPM1 (tropomyosin 1)
- SNAPC1 (small nuclear RNA activating complex polypeptide 1)
- CLU (clusterin)
- MAGED1 (MAGE family member D1)
- SPARC (secreted protein acidic and cysteine rich)
- DHX9 (DExH-box helicase 9)
- DHRS2 (dehydrogenase/reductase 2)
- HSPA1A (heat shock protein family A (Hsp70) member 1A)
- MYH10 (myosin heavy chain 10)
- FSCN1 (fascin actin-bundling protein 1)
- CPA4 (carboxypeptidase A4)
- KRT75 (keratin 75)
- EDN2 (endothelin 2)
- PFKP (phosphofructokinase, platelet)

Link: https://pubchem.ncbi.nlm.nih.gov/compound/114904
